# CA-07-KS70_10uM

Organism: Homo sapiens
Source: Harmonizome dataset NIBR DRUG-seq U2OS MoA Box Gene Expression Profiles
Set type: drug perturbation
Association: gene-drug perturbation associations by differential expression of gene following drug perturbation
Measurement: gene expression by RNA-seq

Dose=10uM, 5-(3-Chlorophenyl)-N-(2-(pyridin-2-yl)ethyl)imidazo[2,1-b][1,3,4]thiadiazol-2-amine, Pim-1 Kinase Inhibitors targeting PIM1 (Novartis, 58285725)

Increased expression (9):
EIF4EBP1, RHOG, FES, GPAA1, GPC1, PYCR1, RPL18A, LSM4, SLC33A2

Decreased expression (5):
- DHRS2 (dehydrogenase/reductase 2)
- PNPLA2 (patatin like domain 2, triacylglycerol lipase)
- MEPCE (methylphosphate capping enzyme)
- DDAH2 (DDAH family member 2, ADMA-independent)
- TMX4 (thioredoxin related transmembrane protein 4)

Link: https://pubchem.ncbi.nlm.nih.gov/compound/58285725
